Organism: Homo sapiens
Source: Harmonizome dataset Carcinogenome Chemical Perturbation Carcinogenicity Signatures
Set type: small molecule perturbation
Association: gene-small molecule perturbation associations by differential expression of gene following small molecule perturbation
Measurement: gene expression by L1000 assay

Increased expression (15):
STK10, SNX11, MAP7, BDH1, SNAP25, MAMLD1, GATA3, TXNL4B, CWC25, ST6GALNAC2, PDLIM1, LRRC59, RBKS, ALDOC, STMN2

Decreased expression (14):
- HAT1 (histone acetyltransferase 1)
- VAT1 (vesicle amine transport 1)
- FOS (Fos proto-oncogene, AP-1 transcription factor subunit)
- COG7 (component of oligomeric golgi complex 7)
- G3BP1 (G3BP stress granule assembly factor 1)
- DERA (deoxyribose-phosphate aldolase)
- ATP6V0B (ATPase H+ transporting V0 subunit b)
- HMG20B (high mobility group 20B)
- IARS2 (isoleucyl-tRNA synthetase 2, mitochondrial)
- ATP6V1D (ATPase H+ transporting V1 subunit D)
- GRWD1 (glutamate rich WD repeat containing 1)
- DNAJA3 (DnaJ heat shock protein family (Hsp40) member A3)
- DIPK1A (divergent protein kinase domain 1A)
- VTI1B (vesicle transport through interaction with t-SNAREs 1B)

Set: CRCGN015_MCF10A.TP53.M_24H:O05
UnTrt perturbation at 24 h in MCF10A.TP53.M (Carcinogenome)
